Organism: Homo sapiens
Source: Enrichr library LINCS L1000 Chem Pert
Set type: genes differentially expressed after treatment with a drug or compound
Resource: https://clue.io/

Up-regulated or higher (82):
- CRYZ (crystallin zeta)
- DMRT1 (doublesex and mab-3 related transcription factor 1)
- EIF1AX (eukaryotic translation initiation factor 1A X-linked)
- FAM184A (family with sequence similarity 184 member A)
- FAM174C (family with sequence similarity 174 member C)
- CLEC1B (C-type lectin domain family 1 member B)
- SEC61A2 (SEC61 translocon subunit alpha 2)
- CRTC1 (CREB regulated transcription coactivator 1)
- CD7 (CD7 molecule)
- EPAS1 (endothelial PAS domain protein 1)
- SPAG7 (sperm associated antigen 7)
- SMARCA4 (SWI/SNF related BAF chromatin remodeling complex subunit ATPase 4)
- ZYX (zyxin)
- BAX (BCL2 associated X, apoptosis regulator)
- ATP9B (ATPase phospholipid transporting 9B)
- EPB41L2 (erythrocyte membrane protein band 4.1 like 2)
- TP53 (tumor protein p53)
- GFPT1 (glutamine--fructose-6-phosphate transaminase 1)
- GYS1 (glycogen synthase 1)
- POLD4 (DNA polymerase delta 4, accessory subunit)
- CASP10 (caspase 10)
- AMDHD2 (amidohydrolase domain containing 2)
- CEP104 (centrosomal protein 104)
- G6PC2 (glucose-6-phosphatase catalytic subunit 2)
- ZSCAN12 (zinc finger and SCAN domain containing 12)
- CCDC144A (coiled-coil domain containing 144A)
- NRSN2 (neurensin 2)
- RETREG2 (reticulophagy regulator family member 2)
- CDC42 (cell division cycle 42)
- APEH (acylaminoacyl-peptide hydrolase)
- ACTL8 (actin like 8)
- ALOX5AP (arachidonate 5-lipoxygenase activating protein)
- EIF4G3 (eukaryotic translation initiation factor 4 gamma 3)
- CLN5 (CLN5 lysosomal BMP synthase)
- CDC14B (cell division cycle 14B)
- ALB (albumin)
- P2RY13 (purinergic receptor P2Y13)
- PAIP1 (poly(A) binding protein interacting protein 1)
- SNTB2 (syntrophin beta 2)
- ZZEF1 (zinc finger ZZ-type and EF-hand domain containing 1)
- CAPNS1 (calpain small subunit 1)
- CASKIN2 (CASK interacting protein 2)
- ASMT (acetylserotonin O-methyltransferase)
- COMMD4 (COMM domain containing 4)
- GYG2 (glycogenin 2)
- BLK (BLK proto-oncogene, Src family tyrosine kinase)
- EFCAB11 (EF-hand calcium binding domain 11)
- LINC03124 (long independently transcribed non-coding RNA 3124)
- ANKRD10 (ankyrin repeat domain 10)
- AKR1C1 (aldo-keto reductase family 1 member C1)
- FBXO11 (F-box protein 11)
- GPR161 (G protein-coupled receptor 161)
- DENR (density regulated re-initiation and release factor)
- GADD45B (growth arrest and DNA damage inducible beta)
- PLS1 (plastin 1)
- CSNK1G2 (casein kinase 1 gamma 2)
- ASF1B (anti-silencing function 1B histone chaperone)
- ETS2 (ETS proto-oncogene 2, transcription factor)
- PPIG (peptidylprolyl isomerase G)
- CA5BP1 (carbonic anhydrase 5B pseudogene 1)
- ATN1 (atrophin 1)
- DUSP1 (dual specificity phosphatase 1)
- HSF4 (heat shock transcription factor 4)
- BCL6 (BCL6 transcription repressor)
- COMT (catechol-O-methyltransferase)
- CD4 (CD4 molecule)
- ATP2B3 (ATPase plasma membrane Ca2+ transporting 3)
- MAPKAPK2 (MAPK activated protein kinase 2)
- BTBD7 (BTB domain containing 7)
- DPT (dermatopontin)
- KRT84 (keratin 84)
- HRH3 (histamine receptor H3)
- AK2 (adenylate kinase 2)
- ALDOA (aldolase, fructose-bisphosphate A)
- CDKN2A (cyclin dependent kinase inhibitor 2A)
- H2BC4 (H2B clustered histone 4)
- HSPA13 (heat shock protein family A (Hsp70) member 13)
- CCDC30 (coiled-coil domain containing 30)
- NFKBIA (NFKB inhibitor alpha)
- PGRMC1 (progesterone receptor membrane component 1)
- TRAPPC6A (trafficking protein particle complex subunit 6A)
- ZSCAN16 (zinc finger and SCAN domain containing 16)

Down-regulated or lower (49):
- BECN1 (beclin 1)
- KCNJ12 (potassium inwardly rectifying channel subfamily J member 12)
- SATB1 (SATB homeobox 1)
- CDS1 (CDP-diacylglycerol synthase 1)
- H2AC4 (H2A clustered histone 4)
- H2AC6 (H2A clustered histone 6)
- ADAM5 (ADAM metallopeptidase domain 5 (pseudogene))
- TADA3 (transcriptional adaptor 3)
- COX5B (cytochrome c oxidase subunit 5B)
- CPOX (coproporphyrinogen oxidase)
- ATP8B4 (ATPase phospholipid transporting 8B4 (putative))
- CDHR5 (cadherin related family member 5)
- CHRNA4 (cholinergic receptor nicotinic alpha 4 subunit)
- NENF (neudesin neurotrophic factor)
- C7 (complement C7)
- TBC1D1 (TBC1 domain family member 1)
- IER3IP1 (immediate early response 3 interacting protein 1)
- DDX18 (DEAD-box helicase 18)
- LDAH (lipid droplet associated hydrolase)
- NOX4 (NADPH oxidase 4)
- IL17RC (interleukin 17 receptor C)
- ARFIP1 (ARF interacting protein 1)
- CNMD (chondromodulin)
- ASTN1 (astrotactin 1)
- ATP6V1E1 (ATPase H+ transporting V1 subunit E1)
- GNAS (GNAS complex locus)
- BCL6 (BCL6 transcription repressor)
- ADGRA2 (adhesion G protein-coupled receptor A2)
- BZW1 (basic leucine zipper and W2 domains 1)
- DTNB (dystrobrevin beta)
- ATF1 (activating transcription factor 1)
- HUS1 (HUS1 checkpoint clamp component)
- AXIN1 (axin 1)
- GPX7 (glutathione peroxidase 7)
- ADGRE3 (adhesion G protein-coupled receptor E3)
- CALU (calumenin)
- TRAM2 (translocation associated membrane protein 2)
- DKFZP434A062 (uncharacterized LOC26102)
- BCAR3 (BCAR3 adaptor protein, NSP family member)
- HUNK (hormonally up-regulated Neu-associated kinase)
- CAMSAP1 (calmodulin regulated spectrin associated protein 1)
- DDX28 (DEAD-box helicase 28)
- GUCY1A2 (guanylate cyclase 1 soluble subunit alpha 2)
- ASAP2 (ArfGAP with SH3 domain, ankyrin repeat and PH domain 2)
- ASNS (asparagine synthetase (glutamine-hydrolyzing))
- COA1 (cytochrome c oxidase assembly factor 1)
- ATP6V1D (ATPase H+ transporting V1 subunit D)
- PPP1R7 (protein phosphatase 1 regulatory subunit 7)
- DNASE2 (deoxyribonuclease 2, lysosomal)

Gene list: CPC013 PC3 24H-s1107-10.0
